Gene set: Genes Up-Regulated In The Liver Of zQ175 KI Mice Vs WT GSE123657
Species: Homo sapiens
Database: Enrichr library HDSigDB Human 2021
Study: GSE123657
Set type: gene signatures collected for Huntington's disease research
Resource: https://www.hdinhd.org/

Genes (40):
ABHD1, ACLY, ACSL5, ACSS2, AHNAK, AMY1A, AMY1B, AMY1C, AMY2A, AMY2B, ANGPTL3, CBLN3, CYP2C18, CYP2C19, CYP2C9, DEGS1, DENND2B, ETHE1, FRAS1, GALNT11, GAS7, GM2A, GPM6A, GSTM1, GSTM5,
HJV, HOGA1, IRAG1, MPV17L, NID2, PLAT, PRNP, PRSS23, PSTPIP2, RDH11, SMOC2, SULF1, TTR, USP6NL, ZBTB16
